# doxazosin-3363

Organism: Homo sapiens
Source: Harmonizome dataset CMAP Signatures of Differentially Expressed Genes for Small Molecules
Set type: small molecule perturbation
Association: gene-small molecule associations by differential expression of gene following small molecule perturbation
Measurement: gene expression by microarray

Increased expression (99):
- TRIM29 (tripartite motif containing 29)
- APBB2 (amyloid beta precursor protein binding family B member 2)
- GLIPR1 (GLI pathogenesis related 1)
- MCAM (melanoma cell adhesion molecule)
- ZNF117 (zinc finger protein 117)
- SLCO1A2 (solute carrier organic anion transporter family member 1A2)
- TRMT44 (tRNA methyltransferase 44 homolog)
- FUT2 (fucosyltransferase 2 (H blood group))
- PLXNB1 (plexin B1)
- USP22 (ubiquitin specific peptidase 22)
- FST (follistatin)
- LY6G6C (lymphocyte antigen 6 family member G6C)
- IFNA17 (interferon alpha 17)
- RALGPS1 (Ral GEF with PH domain and SH3 binding motif 1)
- MID1 (midline 1)
- OAS2 (2'-5'-oligoadenylate synthetase 2)
- H1-6 (H1.6 linker histone, cluster member)
- ANO1 (anoctamin 1)
- SLC5A2 (solute carrier family 5 member 2)
- TEK (TEK receptor tyrosine kinase)
- FKBP6 (FKBP prolyl isomerase family member 6 (inactive))
- IQCC (IQ motif containing C)
- OPRPN (opiorphin prepropeptide)
- MAP1A (microtubule associated protein 1A)
- DRD2 (dopamine receptor D2)
- AGTPBP1 (ATP/GTP binding carboxypeptidase 1)
- PLA2G2A (phospholipase A2 group IIA)
- DDX51 (DEAD-box helicase 51)
- BIRC7 (baculoviral IAP repeat containing 7)
- NUP214 (nucleoporin 214)
- PRKAA2 (protein kinase AMP-activated catalytic subunit alpha 2)
- IL1B (interleukin 1 beta)
- SPON1 (spondin 1)
- UGT2B28 (UDP glucuronosyltransferase family 2 member B28)
- ERAP1 (endoplasmic reticulum aminopeptidase 1)
- SCUBE3 (signal peptide, CUB domain and EGF like domain containing 3)
- NOP16 (NOP16 nucleolar protein)
- CALML3 (calmodulin like 3)
- RORC (RAR related orphan receptor C)
- RIF1 (replication timing regulatory factor 1)
- H6PD (hexose-6-phosphate dehydrogenase/glucose 1-dehydrogenase)
- RPS6KA6 (ribosomal protein S6 kinase A6)
- PRUNE2 (prune homolog 2 with BCH domain)
- HIPK2 (homeodomain interacting protein kinase 2)
- NNAT (neuronatin)
- CHODL (chondrolectin)
- ADD2 (adducin 2)
- BLNK (B cell linker)
- UBA6 (ubiquitin like modifier activating enzyme 6)
- MOBP (myelin associated oligodendrocyte basic protein)
- CHRNE (cholinergic receptor nicotinic epsilon subunit)
- ZNF384 (zinc finger protein 384)
- RAB40C (RAB40C, member RAS oncogene family)
- DGCR8 (DGCR8 microprocessor complex subunit)
- CYP4F12 (cytochrome P450 family 4 subfamily F member 12)
- SCNN1G (sodium channel epithelial 1 subunit gamma)
- DCN (decorin)
- NELL2 (neural EGFL like 2)
- MMP3 (matrix metallopeptidase 3)
- AKT3 (AKT serine/threonine kinase 3)
- FCN2 (ficolin 2)
- MRPL41 (mitochondrial ribosomal protein L41)
- CLEC4M (C-type lectin domain family 4 member M)
- SAG (S-antigen visual arrestin)
- CCDC57 (coiled-coil domain containing 57)
- LMX1B (LIM homeobox transcription factor 1 beta)
- FRMD8 (FERM domain containing 8)
- C11orf16 (chromosome 11 open reading frame 16)
- IL1RN (interleukin 1 receptor antagonist)
- LILRB3 (leukocyte immunoglobulin like receptor B3)
- PRKACA (protein kinase cAMP-activated catalytic subunit alpha)
- FBXO4 (F-box protein 4)
- EPHB6 (EPH receptor B6)
- RARRES2 (retinoic acid receptor responder 2)
- ELP6 (elongator acetyltransferase complex subunit 6)
- MYOZ3 (myozenin 3)
- TBX5 (T-box transcription factor 5)
- PDE4C (phosphodiesterase 4C)
- MUC3B (mucin 3B, cell surface associated)
- NPTX2 (neuronal pentraxin 2)
- SLC1A1 (solute carrier family 1 member 1)
- OBSCN (obscurin, cytoskeletal calmodulin and titin-interacting RhoGEF)
- RPL10 (ribosomal protein L10)
- TRMT9B (tRNA methyltransferase 9B (putative))
- FUT4 (fucosyltransferase 4)
- CLCA2 (chloride channel accessory 2)
- FZD5 (frizzled class receptor 5)
- DCBLD2 (discoidin, CUB and LCCL domain containing 2)
- MIR622 (microRNA 622)
- PVR (PVR cell adhesion molecule)
- EFNB1 (ephrin B1)
- KIAA0485
- S100A13 (S100 calcium binding protein A13)
- FHL1 (four and a half LIM domains 1)
- INPP5J (inositol polyphosphate-5-phosphatase J)
- RAB33A (RAB33A, member RAS oncogene family)
- ATP1A2 (ATPase Na+/K+ transporting subunit alpha 2)
- SARM1 (sterile alpha and TIR motif containing 1)
- CFHR4 (complement factor H related 4)

Decreased expression (98):
- ACADSB (acyl-CoA dehydrogenase short/branched chain)
- ALOX12P2 (arachidonate 12-lipoxygenase pseudogene 2)
- ANP32A-IT1 (ANP32A intronic transcript 1)
- ARID3A (AT-rich interaction domain 3A)
- BGLAP (bone gamma-carboxyglutamate protein)
- CACNA1H (calcium voltage-gated channel subunit alpha1 H)
- CAPN5 (calpain 5)
- CCDC121 (coiled-coil domain containing 121)
- CGREF1 (cell growth regulator with EF-hand domain 1)
- CLGN (calmegin)
- CNTN1 (contactin 1)
- CPSF7 (cleavage and polyadenylation specific factor 7)
- CWF19L1 (CWF19 like cell cycle control factor 1)
- DAGLA (diacylglycerol lipase alpha)
- DRC9 (dynein regulatory complex subunit 9)
- ELOVL4 (ELOVL fatty acid elongase 4)
- EMSY (EMSY transcriptional repressor, BRCA2 interacting)
- ERCC6 (ERCC excision repair 6, chromatin remodeling factor)
- ERN2 (endoplasmic reticulum to nucleus signaling 2)
- EYA2 (EYA transcriptional coactivator and phosphatase 2)
- FGF23 (fibroblast growth factor 23)
- FHOD1 (formin homology 2 domain containing 1)
- FRK (fyn related Src family tyrosine kinase)
- GADD45G (growth arrest and DNA damage inducible gamma)
- GLCE (glucuronic acid epimerase)
- GMPR (guanosine monophosphate reductase)
- GNL1 (G protein nucleolar 1)
- GPR143 (G protein-coupled receptor 143)
- GPR21 (G protein-coupled receptor 21)
- H2BC17 (H2B clustered histone 17)
- HNRNPA3P1 (heterogeneous nuclear ribonucleoprotein A3 pseudogene 1)
- HOXC8 (homeobox C8)
- HP1BP3 (heterochromatin protein 1 binding protein 3)
- IKZF5 (IKAROS family zinc finger 5)
- IL22 (interleukin 22)
- ITPKB (inositol-trisphosphate 3-kinase B)
- KAT2A (lysine acetyltransferase 2A)
- KCNK5 (potassium two pore domain channel subfamily K member 5)
- KDM8 (lysine demethylase 8 (putative))
- KIAA0319L (KIAA0319 like)
- KIT (KIT proto-oncogene, receptor tyrosine kinase)
- KLF7 (KLF transcription factor 7)
- LAMP3 (lysosome associated membrane protein 3)
- LHX1 (LIM homeobox 1)
- MAGEA3 (MAGE family member A3)
- MBIP (MAP3K12 binding inhibitory protein 1)
- MICAL3 (microtubule associated monooxygenase, calponin and LIM domain containing 3)
- MPP3 (MAGUK p55 scaffold protein 3)
- MYL12A (myosin light chain 12A)
- NDRG4 (NDRG family member 4)
- NKX3-2 (NK3 homeobox 2)
- NPTX1 (neuronal pentraxin 1)
- NUDT18 (nudix hydrolase 18)
- NXPE3 (neurexophilin and PC-esterase domain family member 3)
- OAS3 (2'-5'-oligoadenylate synthetase 3)
- PARD6A (par-6 family cell polarity regulator alpha)
- PCOTH (prostate and testis expressed opposite C1QTNF9B and MIPEP)
- PEX26 (peroxisomal biogenesis factor 26)
- PGGHG (protein-glucosylgalactosylhydroxylysine glucosidase)
- PLCD1 (phospholipase C delta 1)
- POLM (DNA polymerase mu)
- PPIP5K1 (diphosphoinositol pentakisphosphate kinase 1)
- PRAMEF11 (PRAME family member 11)
- PTPRCAP (protein tyrosine phosphatase receptor type C associated protein)
- RAB5B (RAB5B, member RAS oncogene family)
- RFTN1 (raftlin, lipid raft linker 1)
- RGS20 (regulator of G protein signaling 20)
- RHOBTB2 (Rho related BTB domain containing 2)
- RNF208 (ring finger protein 208)
- RPGRIP1L (RPGRIP1 like)
- RPL10L (ribosomal protein L10 like)
- S100A9 (S100 calcium binding protein A9)
- SEMA4D (semaphorin 4D)
- SGK1 (serum/glucocorticoid regulated kinase 1)
- SHARPIN (SHANK associated RH domain interactor)
- SLC25A21 (solute carrier family 25 member 21)
- SLC67A1-AS (SLC67A1 antisense RNA)
- SOX3 (SRY-box transcription factor 3)
- SPTBN2 (spectrin beta, non-erythrocytic 2)
- STAG3L4 (STAG3 cohesin complex component like 4 (pseudogene))
- STIM1 (stromal interaction molecule 1)
- STX1A (syntaxin 1A)
- TAF4B (TATA-box binding protein associated factor 4b)
- TBC1D2 (TBC1 domain family member 2)
- TET3 (tet methylcytosine dioxygenase 3)
- TMC7 (transmembrane channel like 7)
- TMEM242 (transmembrane protein 242)
- TMEM45A (transmembrane protein 45A)
- TMPRSS4 (transmembrane serine protease 4)
- TNKS2 (tankyrase 2)
- TRIM21 (tripartite motif containing 21)
- TSC22D4 (TSC22 domain family member 4)
- UPK2 (uroplakin 2)
- ZBTB6 (zinc finger and BTB domain containing 6)
- ZNF446 (zinc finger protein 446)
- ZNF532 (zinc finger protein 532)
- ZNF768 (zinc finger protein 768)
- ZNF804A (zinc finger protein 804A)
